Organism: Homo sapiens
Source: Harmonizome dataset LINCS L1000 CMAP Signatures of Differentially Expressed Genes for Small Molecules
Set type: small molecule perturbation
Association: gene-small molecule associations by differential expression of gene following small molecule perturbation
Measurement: gene expression by L1000 assay

Increased expression (10):
1060P11.3, AGR2, C1orf115, CCNG2, DKK3, EFNA1, EPCAM, PDGFC, SLC4A4, SULT1A1

Decreased expression (4):
ASNS, PLAGL1, RGS4, VEGFA

Gene set: BRD-K20526256_HG-14-10-04_A549_24_h_1.11_um
